# Chlorhexidine (diacetate)_LOX-IMVI

Organism: Homo sapiens
Source: Harmonizome dataset Tahoe Therapeutics Tahoe 100M Perturbation Atlas
Set type: drug perturbation
Association: gene-drug perturbation associations by differential expression of gene following drug perturbation
Measurement: gene expression by RNA-seq

Chlorhexidine (diacetate) perturbation in LOX-IMVI cell line (Tahoe Therapeutics)

Increased expression (100):
- DTNA (dystrobrevin alpha)
- RPS12 (ribosomal protein S12)
- RPL23 (ribosomal protein L23)
- MT2A (metallothionein 2A)
- EXT1 (exostosin glycosyltransferase 1)
- EPB41L2 (erythrocyte membrane protein band 4.1 like 2)
- RPS3 (ribosomal protein S3)
- NUP58 (nucleoporin 58)
- HNRNPA1 (heterogeneous nuclear ribonucleoprotein A1)
- RPL35A (ribosomal protein L35a)
- MYH9 (myosin heavy chain 9)
- TXNRD1 (thioredoxin reductase 1)
- RUNX1 (RUNX family transcription factor 1)
- FTL (ferritin light chain)
- DST (dystonin)
- RPL37A (ribosomal protein L37a)
- NAP1L1 (nucleosome assembly protein 1 like 1)
- KDM3A (lysine demethylase 3A)
- EEF2 (eukaryotic translation elongation factor 2)
- PABPC1 (poly(A) binding protein cytoplasmic 1)
- SPAG9 (sperm associated antigen 9)
- YBX3 (Y-box binding protein 3)
- RPL12 (ribosomal protein L12)
- RND3 (Rho family GTPase 3)
- RPL26 (ribosomal protein L26)
- P4HA1 (prolyl 4-hydroxylase subunit alpha 1)
- KLF7 (KLF transcription factor 7)
- ENO1 (enolase 1)
- IGF2BP2 (insulin like growth factor 2 mRNA binding protein 2)
- RPL17-C18orf32 (RPL17-C18orf32 readthrough)
- RPS17 (ribosomal protein S17)
- TPM3 (tropomyosin 3)
- GOLGA4 (golgin A4)
- RPS19 (ribosomal protein S19)
- TMSB10 (thymosin beta 10)
- HSP90AB1 (heat shock protein 90 alpha family class B member 1)
- PGK1 (phosphoglycerate kinase 1)
- MARCHF6 (membrane associated ring-CH-type finger 6)
- RPL11 (ribosomal protein L11)
- NAMPT (nicotinamide phosphoribosyltransferase)
- RPL36 (ribosomal protein L36)
- RPS8 (ribosomal protein S8)
- ADAM9 (ADAM metallopeptidase domain 9)
- WSB1 (WD repeat and SOCS box containing 1)
- APP (amyloid beta precursor protein)
- ELL2 (elongation factor for RNA polymerase II 2)
- LIMA1 (LIM domain and actin binding 1)
- HSPA8 (heat shock protein family A (Hsp70) member 8)
- WDR45B (WD repeat domain 45B)
- ZNF292 (zinc finger protein 292)
- LSAMP (limbic system associated membrane protein)
- RPL5 (ribosomal protein L5)
- RPLP1 (ribosomal protein lateral stalk subunit P1)
- OGT (O-linked N-acetylglucosamine (GlcNAc) transferase)
- UGCG (UDP-glucose ceramide glucosyltransferase)
- EEF1A1 (eukaryotic translation elongation factor 1 alpha 1)
- HNRNPU (heterogeneous nuclear ribonucleoprotein U)
- BTAF1 (B-TFIID TATA-box binding protein associated factor 1)
- PPP3CA (protein phosphatase 3 catalytic subunit alpha)
- RPS6 (ribosomal protein S6)
- RPS13 (ribosomal protein S13)
- CALD1 (caldesmon 1)
- NCKAP1 (NCK associated protein 1)
- BNIP3 (BCL2 interacting protein 3)
- KMT2C (lysine methyltransferase 2C)
- ANKRD11 (ankyrin repeat domain 11)
- RPL7 (ribosomal protein L7)
- HOOK2 (hook microtubule tethering protein 2)
- CORO1C (coronin 1C)
- SMARCC1 (SWI/SNF related BAF chromatin remodeling complex subunit C1)
- ERO1A (endoplasmic reticulum oxidoreductase 1 alpha)
- SRRM2 (serine/arginine repetitive matrix 2)
- RBM39 (RNA binding motif protein 39)
- PRRC2C (proline rich coiled-coil 2C)
- FGFR1 (fibroblast growth factor receptor 1)
- RAB6A (RAB6A, member RAS oncogene family)
- RPL13A (ribosomal protein L13a)
- WDR43 (WD repeat domain 43)
- MCTP1 (multiple C2 and transmembrane domain containing 1)
- PICALM (phosphatidylinositol binding clathrin assembly protein)
- KTN1 (kinectin 1)
- RPL31 (ribosomal protein L31)
- RPS2 (ribosomal protein S2)
- MAP4K4 (mitogen-activated protein kinase kinase kinase kinase 4)
- PSMD14 (proteasome 26S subunit, non-ATPase 14)
- PPP1R15A (protein phosphatase 1 regulatory subunit 15A)
- ITGB1 (integrin subunit beta 1)
- DYRK1A (dual specificity tyrosine phosphorylation regulated kinase 1A)
- KLC1 (kinesin light chain 1)
- TAF1D (TATA-box binding protein associated factor, RNA polymerase I subunit D)
- RPL3 (ribosomal protein L3)
- MARCHF4 (membrane associated ring-CH-type finger 4)
- KIF5B (kinesin family member 5B)
- PLEC (plectin)
- NAV3 (neuron navigator 3)
- PPP2R2A (protein phosphatase 2 regulatory subunit Balpha)
- EIF4B (eukaryotic translation initiation factor 4B)
- YTHDC1 (YTH N6-methyladenosine RNA binding protein C1)
- UBE3A (ubiquitin protein ligase E3A)
- RPL30 (ribosomal protein L30)

Decreased expression (100):
- GAPDH (glyceraldehyde-3-phosphate dehydrogenase)
- AKAP12 (A-kinase anchoring protein 12)
- VIM (vimentin)
- MMP12 (matrix metallopeptidase 12)
- HMGA2 (high mobility group AT-hook 2)
- NAV1 (neuron navigator 1)
- ACTG1 (actin gamma 1)
- SIPA1L3 (signal induced proliferation associated 1 like 3)
- INTS6 (integrator complex subunit 6)
- SAMD3 (sterile alpha motif domain containing 3)
- SLC8A1 (solute carrier family 8 member A1)
- VCL (vinculin)
- EGR1 (early growth response 1)
- AHNAK (AHNAK nucleoprotein)
- PTCHD4 (patched domain containing 4)
- NABP1 (nucleic acid binding protein 1)
- PDE4D (phosphodiesterase 4D)
- POTEF (POTE ankyrin domain family member F)
- ADAMTS6 (ADAM metallopeptidase with thrombospondin type 1 motif 6)
- ABL1 (ABL proto-oncogene 1, non-receptor tyrosine kinase)
- IMMP2L (inner mitochondrial membrane peptidase subunit 2)
- BTG1 (BTG anti-proliferation factor 1)
- CALM1 (calmodulin 1)
- NEDD4L (NEDD4 like E3 ubiquitin protein ligase)
- FNDC3B (fibronectin type III domain containing 3B)
- ZSWIM6 (zinc finger SWIM-type containing 6)
- MICAL2 (microtubule associated monooxygenase, calponin and LIM domain containing 2)
- TPM4 (tropomyosin 4)
- MBD5 (methyl-CpG binding domain protein 5)
- PLEKHA5 (pleckstrin homology domain containing A5)
- KCNMA1 (potassium calcium-activated channel subfamily M alpha 1)
- BRIP1 (BRCA1 interacting DNA helicase 1)
- PTPRD (protein tyrosine phosphatase receptor type D)
- TANC2 (tetratricopeptide repeat, ankyrin repeat and coiled-coil containing 2)
- PTMA (prothymosin alpha)
- HSP90B1 (heat shock protein 90 beta family member 1)
- NALF1 (NALCN channel auxiliary factor 1)
- SMURF2 (SMAD specific E3 ubiquitin protein ligase 2)
- KIAA1549L (KIAA1549 like)
- SDCCAG8 (SHH signaling and ciliogenesis regulator SDCCAG8)
- CDH13 (cadherin 13)
- C2CD2 (C2 calcium dependent domain containing 2)
- FOXP1 (forkhead box P1)
- KIAA1217 (KIAA1217)
- ALCAM (activated leukocyte cell adhesion molecule)
- RBMS3 (RNA binding motif single stranded interacting protein 3)
- PHLDA1 (pleckstrin homology like domain family A member 1)
- LRRC23 (leucine rich repeat containing 23)
- GBE1 (1,4-alpha-glucan branching enzyme 1)
- CUX1 (cut like homeobox 1)
- PCDH11X (protocadherin 11 X-linked)
- RAD51B (RAD51 paralog B)
- PLCB1 (phospholipase C beta 1)
- MTHFD1L (methylenetetrahydrofolate dehydrogenase (NADP+ dependent) 1 like)
- PTPRK (protein tyrosine phosphatase receptor type K)
- SCD (stearoyl-CoA desaturase)
- SRGAP1 (SLIT-ROBO Rho GTPase activating protein 1)
- DPYD (dihydropyrimidine dehydrogenase)
- NLGN1 (neuroligin 1)
- SASH1 (SAM and SH3 domain containing 1)
- EFNA5 (ephrin A5)
- SP100 (SP100 nuclear body protein)
- MYOF (myoferlin)
- TUBB (tubulin beta class I)
- HSPH1 (heat shock protein family H (Hsp110) member 1)
- VEPH1 (ventricular zone expressed PH domain containing 1)
- NHSL1 (NHS like 1)
- ZNF804A (zinc finger protein 804A)
- IGFBP3 (insulin like growth factor binding protein 3)
- FN1 (fibronectin 1)
- MARCKS (myristoylated alanine rich protein kinase C substrate)
- CCDC80 (coiled-coil domain containing 80)
- ENPP1 (ectonucleotide pyrophosphatase/phosphodiesterase 1)
- IQGAP1 (IQ motif containing GTPase activating protein 1)
- ANO6 (anoctamin 6)
- MAML3 (mastermind like transcriptional coactivator 3)
- ATXN1 (ataxin 1)
- BZW1 (basic leucine zipper and W2 domains 1)
- LOC102724023 (glutamine amidotransferase class 1 domain containing 3B)
- TAS2R14 (taste 2 receptor member 14)
- AGAP1 (ArfGAP with GTPase domain, ankyrin repeat and PH domain 1)
- GLIS3 (GLIS family zinc finger 3)
- TEX14 (testis expressed 14, intercellular bridge forming factor)
- PITPNC1 (phosphatidylinositol transfer protein cytoplasmic 1)
- ZBTB20 (zinc finger and BTB domain containing 20)
- PPP1R10 (protein phosphatase 1 regulatory subunit 10)
- WNT2B (Wnt family member 2B)
- ADAMTS12 (ADAM metallopeptidase with thrombospondin type 1 motif 12)
- PACS1 (phosphofurin acidic cluster sorting protein 1)
- SLC38A2 (solute carrier family 38 member 2)
- RAB7A (RAB7A, member RAS oncogene family)
- RNF213 (ring finger protein 213)
- CEP112 (centrosomal protein 112)
- SLC9A1 (solute carrier family 9 member A1)
- NETO1 (neuropilin and tolloid like 1)
- MYADM (myeloid associated differentiation marker)
- ETV6 (ETS variant transcription factor 6)
- STAU2 (staufen double-stranded RNA binding protein 2)
- RSU1 (Ras suppressor protein 1)
- PHF3 (PHD finger protein 3)
